# LJP006 MCF10A 3H-PD-0325901-0.37

Organism: Homo sapiens
Source: Enrichr library LINCS L1000 Chem Pert
Set type: genes differentially expressed after treatment with a drug or compound
Resource: https://clue.io/

Up-regulated or higher (30):
- NEBL (nebulette)
- ID2 (inhibitor of DNA binding 2)
- CDH1 (cadherin 1)
- RPS11 (ribosomal protein S11)
- SEMA6A (semaphorin 6A)
- MARCKS (myristoylated alanine rich protein kinase C substrate)
- PIR (pirin)
- HSPB8 (heat shock protein family B (small) member 8)
- TXNIP (thioredoxin interacting protein)
- PAPSS2 (3'-phosphoadenosine 5'-phosphosulfate synthase 2)
- MEIS1 (Meis homeobox 1)
- GJA1 (gap junction protein alpha 1)
- PLAC8 (placenta associated 8)
- HSPA2 (heat shock protein family A (Hsp70) member 2)
- ALDH3A2 (aldehyde dehydrogenase 3 family member A2)
- SLPI (secretory leukocyte peptidase inhibitor)
- RGS1 (regulator of G protein signaling 1)
- TNS1 (tensin 1)
- PPP2R2B (protein phosphatase 2 regulatory subunit Bbeta)
- RGS4 (regulator of G protein signaling 4)
- TMT1A (thiol methyltransferase 1A)
- PIP5K1B (phosphatidylinositol-4-phosphate 5-kinase type 1 beta)
- VAV3 (vav guanine nucleotide exchange factor 3)
- MFAP3L (microfibril associated protein 3 like)
- BEX1 (brain expressed X-linked 1)
- BASP1 (brain abundant membrane attached signal protein 1)
- RGS2 (regulator of G protein signaling 2)
- SUV39H1 (SUV39H1 histone lysine methyltransferase)
- TENT5A (terminal nucleotidyltransferase 5A)
- ADAM10 (ADAM metallopeptidase domain 10)

Down-regulated or lower (64):
- ACOX2 (acyl-CoA oxidase 2)
- ALDH1A3 (aldehyde dehydrogenase 1 family member A3)
- AREG (amphiregulin)
- ARHGEF2 (Rho/Rac guanine nucleotide exchange factor 2)
- ARL4C (ARF like GTPase 4C)
- ASPH (aspartate beta-hydroxylase)
- BIK (BCL2 interacting killer)
- CCL20 (C-C motif chemokine ligand 20)
- CCND1 (cyclin D1)
- CD52 (CD52 molecule)
- CFI (complement factor I)
- CXCL1 (C-X-C motif chemokine ligand 1)
- CXCL8 (C-X-C motif chemokine ligand 8)
- CYP1B1 (cytochrome P450 family 1 subfamily B member 1)
- DUSP4 (dual specificity phosphatase 4)
- DUSP6 (dual specificity phosphatase 6)
- EGR1 (early growth response 1)
- EGR3 (early growth response 3)
- EIF4A1 (eukaryotic translation initiation factor 4A1)
- EMP1 (epithelial membrane protein 1)
- EMP3 (epithelial membrane protein 3 (MAM blood group))
- EPHA2 (EPH receptor A2)
- EREG (epiregulin)
- F2RL1 (F2R like trypsin receptor 1)
- FGFBP1 (fibroblast growth factor binding protein 1)
- FHL2 (four and a half LIM domains 2)
- FOSL1 (FOS like 1, AP-1 transcription factor subunit)
- FST (follistatin)
- HBEGF (heparin binding EGF like growth factor)
- HHEX (hematopoietically expressed homeobox)
- IER2 (immediate early response 2)
- IER3 (immediate early response 3)
- ITGA6 (integrin subunit alpha 6)
- KYNU (kynureninase)
- LIF (LIF interleukin 6 family cytokine)
- LRIG1 (leucine rich repeats and immunoglobulin like domains 1)
- LTB (lymphotoxin beta)
- MAFF (MAF bZIP transcription factor F)
- MET (MET proto-oncogene, receptor tyrosine kinase)
- MMP7 (matrix metallopeptidase 7)
- MYC (MYC proto-oncogene, bHLH transcription factor)
- NET1 (neuroepithelial cell transforming 1)
- NKX3-1 (NK3 homeobox 1)
- NT5E (5'-nucleotidase ecto)
- PEG10 (paternally expressed 10)
- PHLDA1 (pleckstrin homology like domain family A member 1)
- PHLDA2 (pleckstrin homology like domain family A member 2)
- PLAUR (plasminogen activator, urokinase receptor)
- SERPINE2 (serpin family E member 2)
- SFRP1 (secreted frizzled related protein 1)
- SLC12A2 (solute carrier family 12 member 2)
- SMAD3 (SMAD family member 3)
- SOX9 (SRY-box transcription factor 9)
- SPRY2 (sprouty RTK signaling antagonist 2)
- SPRY4 (sprouty RTK signaling antagonist 4)
- STX1A (syntaxin 1A)
- TFPI2 (tissue factor pathway inhibitor 2)
- TGFA (transforming growth factor alpha)
- TGFBR2 (transforming growth factor beta receptor 2)
- TM4SF1 (transmembrane 4 L six family member 1)
- TNC (tenascin C)
- TNFRSF12A (TNF receptor superfamily member 12A)
- TWF2 (twinfilin actin binding protein 2)
- WWTR1 (WW domain containing transcription regulator 1)
